Organism: Homo sapiens
Source: Harmonizome dataset Carcinogenome Chemical Perturbation Carcinogenicity Signatures
Set type: small molecule perturbation
Association: gene-small molecule perturbation associations by differential expression of gene following small molecule perturbation
Measurement: gene expression by L1000 assay

Increased expression (101):
- SQSTM1 (sequestosome 1)
- KCTD5 (potassium channel tetramerization domain containing 5)
- RELB (RELB proto-oncogene, NF-kB subunit)
- TXNRD1 (thioredoxin reductase 1)
- AGR2 (anterior gradient 2, protein disulphide isomerase family member)
- CDCA4 (cell division cycle associated 4)
- HMGA2 (high mobility group AT-hook 2)
- FHL2 (four and a half LIM domains 2)
- RBKS (ribokinase)
- C2CD2 (C2 calcium dependent domain containing 2)
- POLD4 (DNA polymerase delta 4, accessory subunit)
- CTSL (cathepsin L)
- SCCPDH (saccharopine dehydrogenase (putative))
- GLRX (glutaredoxin)
- P4HA2 (prolyl 4-hydroxylase subunit alpha 2)
- FOSL1 (FOS like 1, AP-1 transcription factor subunit)
- SQOR (sulfide quinone oxidoreductase)
- ACAA1 (acetyl-CoA acyltransferase 1)
- LRP10 (LDL receptor related protein 10)
- STX1A (syntaxin 1A)
- PLEC (plectin)
- ITGB5 (integrin subunit beta 5)
- ABHD6 (abhydrolase domain containing 6, acylglycerol lipase)
- TMEM50A (transmembrane protein 50A)
- IGF2BP2 (insulin like growth factor 2 mRNA binding protein 2)
- NT5E (5'-nucleotidase ecto)
- PYGL (glycogen phosphorylase L)
- GRB10 (growth factor receptor bound protein 10)
- PPP1R13B (protein phosphatase 1 regulatory subunit 13B)
- CERS2 (ceramide synthase 2)
- EGR1 (early growth response 1)
- TNIP1 (TNFAIP3 interacting protein 1)
- TLCD3A (TLC domain containing 3A)
- ACTMAP (actin maturation protease)
- SPAG1 (sperm associated antigen 1)
- NUCB2 (nucleobindin 2)
- PRAF2 (PRA1 domain family member 2)
- PLA1A (phospholipase A1 member A)
- FAH (fumarylacetoacetate hydrolase)
- SLC67A1 (solute carrier family 67 member 1)
- AKT1 (AKT serine/threonine kinase 1)
- SPRY2 (sprouty RTK signaling antagonist 2)
- FSCN1 (fascin actin-bundling protein 1)
- MAP4K4 (mitogen-activated protein kinase kinase kinase kinase 4)
- BAMBI (BMP and activin membrane bound inhibitor)
- GPX4 (glutathione peroxidase 4)
- GADD45A (growth arrest and DNA damage inducible alpha)
- TLR4 (toll like receptor 4)
- LPGAT1 (lysophosphatidylglycerol acyltransferase 1)
- POPDC3 (popeye domain cAMP effector 3)
- CDK5RAP3 (CDK5 regulatory subunit associated protein 3)
- ERCC2 (ERCC excision repair 2, TFIIH core complex helicase subunit)
- SDC4 (syndecan 4)
- ID2 (inhibitor of DNA binding 2)
- TCFL5 (transcription factor like 5)
- GAA (alpha glucosidase)
- SH3BP4 (SH3 domain binding protein 4)
- PARN (poly(A)-specific ribonuclease)
- MYC (MYC proto-oncogene, bHLH transcription factor)
- HBA1 (hemoglobin subunit alpha 1)
- PHKB (phosphorylase kinase regulatory subunit beta)
- CCDC92 (coiled-coil domain containing 92)
- DKK1 (dickkopf Wnt signaling pathway inhibitor 1)
- CXCL2 (C-X-C motif chemokine ligand 2)
- TM9SF3 (transmembrane 9 superfamily member 3)
- SLC25A13 (solute carrier family 25 member 13)
- PAQR4 (progestin and adipoQ receptor family member 4)
- COMP (cartilage oligomeric matrix protein)
- CHMP4B (charged multivesicular body protein 4B)
- DAD1 (defender against cell death 1)
- LMF2 (lipase maturation factor 2)
- MGAT4B (alpha-1,3-mannosyl-glycoprotein 4-beta-N-acetylglucosaminyltransferase B)
- RABAC1 (Rab acceptor 1)
- VEGFC (vascular endothelial growth factor C)
- GALNT10 (polypeptide N-acetylgalactosaminyltransferase 10)
- BCOR (BCL6 corepressor)
- ARID5B (AT-rich interaction domain 5B)
- SLF2 (SMC5/6 complex localization factor 2)
- TRAF3 (TNF receptor associated factor 3)
- RNF220 (ring finger protein 220)
- KDELR3 (KDEL endoplasmic reticulum protein retention receptor 3)
- ZC3H14 (zinc finger CCCH-type containing 14)
- MSRA (methionine sulfoxide reductase A)
- GOLGA3 (golgin A3)
- SLC7A11 (solute carrier family 7 member 11)
- TFF3 (trefoil factor 3)
- KLRC1 (killer cell lectin like receptor C1)
- DUSP4 (dual specificity phosphatase 4)
- AATF (apoptosis antagonizing transcription factor)
- HPR (haptoglobin-related protein)
- SERPINC1 (serpin family C member 1)
- HEXB (hexosaminidase subunit beta)
- IRS1 (insulin receptor substrate 1)
- PRMT3 (protein arginine methyltransferase 3)
- SOX9 (SRY-box transcription factor 9)
- IL32 (interleukin 32)
- HDAC4 (histone deacetylase 4)
- FAM50A (family with sequence similarity 50 member A)
- SYNE2 (spectrin repeat containing nuclear envelope protein 2)
- DLK1 (delta like non-canonical Notch ligand 1)
- DNMBP (dynamin binding protein)

Decreased expression (205):
S100A8, PRR15L, ALDOC, CLDN7, LDHD, DDIT4, YME1L1, ITGAE, RNF139, INSIG1, MSMO1, HSPB1, DNM1L, FASTKD5, TSC22D3, HCFC2, NLRP2B, CDPF1, COPS4, SMNDC1, BMPR2, PSRC1, PRPF18, DNTTIP2, TUBA1C,
ATP5PO, ATP5PB, S100A4, DNAJC7, USP2, OXR1, DHX8, TUBA1B, GTPBP8, PCCB, UQCRFS1, MKKS, RNF167, MRPL39, NOTCH1, IDI1, IFT46, LBR, TRPM2, ZNF322, EHF, TCEA2, ATP5PF, MFN1, ZNF394,
USP8, NSDHL, MED21, GNAS, SH3D19, DCK, MS4A6A, IDH3B, LEMD3, SESN1, MTPAP, GADD45B, CYCS, ATP5F1C, ZNF134, HAUS3, CALM2, TUBA1A, CDH18, KRT15, UQCR10, RGPD2, BCAS2, ATF3, MEIS2,
HEXIM1, MNAT1, EPB41L1, HIRA, PLPPR4, HMGCS1, MTMR12, MORC3, PSMA4, ADGRB3, CROT, YARS2, CHODL, GUCY1B1, PSMD6, DPM1, GTF2A2, AP5M1, TSPAN12, PREPL, UTP3, AGL, POLR3B, MMADHC, MIS12,
PIK3R3, BIRC5, NAPG, AP1B1, PHYHIP, KRT14, ZSCAN16, UBE2E1, TYW2, CISD1, PSMD12, KRABD4, MDH1, LAMB1, KRT13, EGFL6, RHOT1, DDX46, SGK1, MREG, DHX38, SREBF1, RNASE7, ST14, RABL6,
P2RY2, CTSK, CDC40, PNRC2, CD58, ARMC7, HSD17B11, RNF111, SRFBP1, CSTA, HSPBP1, TAF11, ARMCX1, CGRRF1, RGS5, PRELID3B, ARRB1, NTRK3, CAND1, DDX27, DNM1, HSPA14, FAM13A, ZC3H15, AGPAT3,
USP19, NME5, ILRUN, CKMT1A, ADGRL3, MTNAP1, ABI3BP, PCDHB3, GRB2, WASL, REG1B, CAPZA2, LZTS3, METTL4, SRP14, SPTBN2, CEP70, CLDN4, MOCS2, NDUFAF1, LOC124906748, NPEPPS, CBR3, ITIH5, KLHDC3,
ACTR6, SLC15A2, NRBP1, SCNN1B, SLC25A10, TREM2, MCAM, OXSR1, SRSF3, CCT8, HS3ST2, PRRG4, RERGL, PARD6A, HIGD1B, REPIN1, STAM, LPAR3, ATG4A, ACTR2, ZNF415, NDUFS2, NDRG3, ZNF207, SYNJ1,
GTF2B, HMGCR, NRTN, PRKAR2B, RPL39

Gene list: CRCGN016_MCF10A.WT.HP_24H:G16
sirolimus 10.0 um perturbation at 24 h in MCF10A.WT.HP (Carcinogenome)
